VDR
Homo sapiens, Enrichr library LINCS L1000 CRISPR KO Consensus Sigs

Set type: genes differentially expressed after knockdown, knockout, mutation or overexpression of the named gene
Resource: https://maayanlab.cloud/sigcom-lincs/#/Download

Up-regulated or higher (247):
BATF, CXCL12, MAGEA6, LXN, RRS1, PDE4D, SIRPG, SCGN, GPR171, CASP10, DNAJA3, PGGHG, SELPLG, GZMB, SERPINA1, ITK, CD4, NNMT, CD2, JAM3, ID1, CCR5, S100A7, MAGEA3, INSM1,
RGS10, PLS3, ECI1, UGP2, DENND1C, ECI2, FKBP11, APEX1, TNFSF10, CLEC2B, TM4SF1, E2F2, IKBKE, PCLAF, KIAA0040, SLC27A2, S100A9, STUB1, NVL, CD3E, NAAA, TRAT1, IL2RB, C1QA, SERPINB4,
HSPB8, SLC6A14, ELL2, GZMA, KCNS3, UFD1, TNFRSF21, CADM1, SESN1, KLK6, OXA1L, PI3, OTULINL, MAGEA12, MAL, MUC4, DEFB4A, DCLK1, NOTCH2NLA, SPRR1B, EPCAM, COL11A1, AGTR1, TIMM22, HOXC6,
IL16, SNRNP25, FCGBP, EEF1A2, CALML5, PRC1, PTPRZ1, METTL9, CCL21, SLAMF7, KLRB1, IL2RA, GCNT3, PFDN4, FPR3, CEMIP, PIK3IP1, P2RX5, EPB41L3, SMPDL3A, APOD, MAP7, SELE, TIMM13, LACTB2,
RET, TCTA, SCARB2, ARPP19, CD55, TFF3, OLFML2A, SFTPA2, LCP2, AKR7A2, CD53, PDGFRL, KRT81, KLF6, TRAM1, CX3CR1, S100A8, NR4A3, PERP, GCH1, FBL, GIMAP6, IPO7, NID2, NEDD9,
RPS17, TFAP2C, PRTN3, LMCD1, CNIH1, GASK1B, TCF7, GYPC, TARP, PTPRN2, SERPINB3, HMBOX1, INHBA, TMSB15A, CHRNA1, MMP11, SYNGR3, HEY1, SNAP25, SFRP4, MS4A6A, CTLA4, STIMATE, CCR2, MYH10,
RMND1, DNAJC12, FBN1, RPS27L, GIMAP5, NELL2, HEATR1, NRN1, PALMD, CHGB, DSTN, MUC5B, IL20RA, S100A10, EFNA1, IL27RA, FYB1, NPIPB3, ARHGAP15, TLR4, HERPUD1, PUF60, FILIP1L, ALDH1A1, COG7,
HEBP2, MCCC2, NTRK2, DOCK10, CD3D, PSMA3, RALB, RNASET2, CEACAM5, ZFP36L2, CYTIP, CXCL9, LYRM4, FGF13, MOB4, TGFBR3, TXNL4A, ME1, LPAR6, PCSK1, APOC1, SLC38A2, SMC1A, ZAP70, C1QB,
CNTN1, NUSAP1, GIMAP4, CD48, IL32, TMEM14A, SLC39A6, PLSCR3, SLA, TPPP3, IKZF1, TCIM, LYZ, PRF1, C3, MTUS1, UQCRB, ITGAE, NXN, AKAP8, GNLY, TM9SF3, RAPGEF2, SSX1, DLX5,
RGS16, CASD1, NPM1, MARCKS, LAPTM4B, TGFBR2, CLDN7, LEF1, ELOVL5, ASCL1, ABCG1, SF3B5, TFF1, PIN4, MSX1, SLC25A6, CRIP1, CXCL13, CARTPT, CCL18, SHTN1, GMFG

Down-regulated or lower (243):
ABCC4 ACSL4 AFP AK4 ALDH1A3 ALDH6A1 ANPEP ANXA3 AOC1 APMAP APOA1 APOB APOBEC3G ARMCX2 ARNT2 AUTS2 BCHE BLNK BST2 C7 CA2 CAAP1 CAMP CARMIL1 CASP2
CBX6 CD40 CD81 CD9 CDC37L1 CDC42EP3 CDCA4 CEACAM6 CHEK2 CITED2 CLTA COBLL1 COL4A3 COL4A6 CORO2B CRABP2 CTSO CTSZ CUEDC1 CYB5R2 CYP1B1 CYP4B1 DBI DCAF10 DDX3Y
DEFB1 DRAM1 EGR1 EIF1AY ERBB4 EREG ERLIN1 FABP1 FADS1 FBP1 FJX1 FLNA FOLR1 FOLR3 FOXF1 FTH1 G0S2 GABRE GADD45A GALNT12 GALNT6 GATM GCA GPC3 GPC4
GPR20 GPX3 GRB14 GSDME GSTM3 HBB HERC5 HERC6 HGF HK2 HLTF HMGA1 HMGN1 HP HS2ST1 HSPA4L IFI30 IFI44 IFI44L IFI6 IFIH1 IFIT1 IFITM1 IFITM2 IFITM3
IFRD2 IGFBP1 IGFBP2 IGFBP5 IGFBP6 IGSF3 IL1RN ISL1 ITPKB KANK1 KANK2 KDM5D KLK11 KRT13 KRT15 KRT19 LAMP3 LGALS3 LHFPL2 LIPG LTBP3 LYST MAT2B MATN2 MDK
MECOM MEIS1 MEIS2 METRN MFAP3L MFF MGAM MGLL MGP MMD MMP10 MN1 MSMO1 MSN MX1 MXI1 MYH11 NACC2 NAV2 NFKB2 NOTCH2 NR2F1 NSDHL NT5E OAT
OLFM4 PAK1 PAPSS2 PCDH9 PCOLCE2 PCP4 PDGFC PDHX PDLIM4 PDLIM7 PDXK PFKFB3 PFKL PFKP PGAM1 PHGDH PHLDA1 PID1 PITX1 PKM PLBD1 PLEK PLIN2 PLXNB2 PNMA8A
POLG2 PPP1R3C PRAME PRKACB PRKAR2B PRKCB PRPF4 PTGIS PTPN4 PTX3 RAB23 RBM47 RBP1 RCN1 REEP1 RNF167 RPS4Y1 RRAGA RRAGD RTN3 SCGB1D2 SCPEP1 SDC4 SERPINB2 SERPINE2
SFRP1 SH3GLB2 SIRT3 SLC16A5 SLC24A3 SLC3A1 SLIT2 SMAD7 SMURF2 SNAPC1 SNCA SORL1 SOX9 SPRY2 SQSTM1 SRD5A1 SRPX SSBP2 SSX2IP STK26 STK38 SULT1C2 SUZ12 SYNM TBC1D1
TEX30 TFPI TLK1 TLN1 TNFAIP8 TPM2 TRAF5 TSPAN5 UGT2B28 USP9Y WASF1 XK ZBTB18 ZDHHC6 ZFP36L1 ZNF185 ZNF423 ZW10
